Organism: Homo sapiens
Source: Enrichr library SysMyo Muscle Gene Sets
Set type: genes differentially expressed in disease samples or models against controls
Resource: http://sys-myo.rhcloud.com/

Up-regulated or higher (88):
- ABLIM3 (actin binding LIM protein family member 3)
- AC005785.2
- ACSL5 (acyl-CoA synthetase long chain family member 5)
- ADCK1 (aarF domain containing kinase 1)
- ARHGAP31 (Rho GTPase activating protein 31)
- ASRGL1 (asparaginase and isoaspartyl peptidase 1)
- ATOSB (atos homolog B)
- BLM (BLM RecQ like helicase)
- BTNL2 (butyrophilin like 2)
- BTNL9 (butyrophilin like 9)
- C16orf78 (chromosome 16 open reading frame 78)
- CCL25 (C-C motif chemokine ligand 25)
- CELA1 (chymotrypsin like elastase 1)
- CGA (glycoprotein hormones, alpha polypeptide)
- CKB (creatine kinase B)
- CPN2 (carboxypeptidase N subunit 2)
- CRMP1 (collapsin response mediator protein 1)
- CTD-3064M3.3
- DERL3 (derlin 3)
- E2F7 (E2F transcription factor 7)
- ENG (endoglin)
- EPB41L1 (erythrocyte membrane protein band 4.1 like 1)
- ERICH6 (glutamate rich 6)
- EXO1 (exonuclease 1)
- FAH (fumarylacetoacetate hydrolase)
- FAM107A (family with sequence similarity 107 member A)
- FANCG (FA complementation group G)
- FLVCR1-DT (FLVCR1 divergent transcript)
- FMO6P (flavin containing dimethylaniline monoxygenase 6, pseudogene)
- FOXC1 (forkhead box C1)
- FOXI1 (forkhead box I1)
- GSTT4 (glutathione S-transferase theta 4)
- HIF3A (hypoxia inducible factor 3 subunit alpha)
- HMGCS2 (3-hydroxy-3-methylglutaryl-CoA synthase 2)
- HOXA1 (homeobox A1)
- HSPB6 (heat shock protein family B (small) member 6)
- HYAL1 (hyaluronidase 1)
- ID1 (inhibitor of DNA binding 1)
- IGFBP3 (insulin like growth factor binding protein 3)
- ITIH6 (inter-alpha-trypsin inhibitor heavy chain family member 6)
- KCNQ1-AS1 (KCNQ1 antisense RNA 1)
- KCTD15 (potassium channel tetramerization domain containing 15)
- KRT33B (keratin 33B)
- LDB2 (LIM domain binding 2)
- LDHB (lactate dehydrogenase B)
- LINC01018 (long independently transcribed non-coding RNA 1018)
- LINC01618 (long independently transcribed non-coding RNA 1618)
- LRRC10B (leucine rich repeat containing 10B)
- MTMR11 (myotubularin related protein 11)
- NTS (neurotensin)
- OR2C1 (olfactory receptor family 2 subfamily C member 1)
- PLPP4 (phospholipid phosphatase 4)
- PYCR1 (pyrroline-5-carboxylate reductase 1)
- RGS16 (regulator of G protein signaling 16)
- RP1-267D11.6
- RP11-1006G14.1
- RP11-263K19.4
- RP11-394O4.5
- RP11-542M13.1
- RP11-548M13.1
- RP11-554D14.1
- RP11-65L19.4
- RP4-633H17.2
- RP5-1187M17.10
- RUSC1 (RUN and SH3 domain containing 1)
- SCGB1D2 (secretoglobin family 1D member 2)
- SEL1L3 (SEL1L family member 3)
- SEMA3G (semaphorin 3G)
- SHANK3 (SH3 and multiple ankyrin repeat domains 3)
- SHD (Src homology 2 domain containing transforming protein D)
- SHE (Src homology 2 domain containing E)
- SLC2A1-DT (SLC2A1 divergent transcript)
- SLC38A1 (solute carrier family 38 member 1)
- SNTG1 (syntrophin gamma 1)
- SOX15 (SRY-box transcription factor 15)
- SPOCK1 (SPARC (osteonectin), cwcv and kazal like domains proteoglycan 1)
- STS (steroid sulfatase)
- TFDP3 (transcription factor Dp family member 3)
- TGM5 (transglutaminase 5)
- TKTL1 (transketolase like 1)
- TMEM252 (transmembrane protein 252)
- TOGARAM2 (TOG array regulator of axonemal microtubules 2)
- TSPAN18 (tetraspanin 18)
- VWA5A (von Willebrand factor A domain containing 5A)
- WEE2-AS1 (WEE2 antisense RNA 1)
- XDH (xanthine dehydrogenase)
- ZNF213-AS1 (ZNF213 antisense RNA 1)
- ZSCAN25 (zinc finger and SCAN domain containing 25)

Set: MGS683 Human young vast lat trained v sedentary GSE9103
Study: GSE9103
